Organism: Homo sapiens
Source: Harmonizome dataset LINCS L1000 CMAP CRISPR Knockout Consensus Signatures
Set type: gene perturbation
Association: gene-gene associations by differential expression of gene A following perturbation of gene B
Measurement: gene expression by L1000 assay

Increased expression (250):
PRKCA DKK1 TGM2 AKR1B10 MUC5B KRT7 BAMBI RPS4Y1 CYFIP1 HPGD PODXL CKAP4 ODAM ECI2 GNAS CHI3L1 AMIGO2 PITX3 ALOX5AP KCNN4 EYA2 LAMB3 COL4A6 BAALC TTC3
DHRS7 CDK2AP1 S100A10 AHNAK2 NELL1 RCAN1 CLEC11A CD14 MUC16 ENC1 CAPNS1 DSP PI3 ABCG2 ADAM28 LRRC59 WSB2 MAP2K6 SERPINB6 MAGED1 ELF3 MSX1 PDLIM1 ALDH3A1 UBE2S
YBX3 SRC TCN1 MEIS1 VDAC1 GSDME KDM5D LTA4H FOXA2 FGG CCN2 ME1 LAMC2 ZFP36L2 KRT19 PLCB1 LAPTM4B FLNA DDX11 UBE2G2 GSTA4 PLAT HOPX PALLD PSMD10
KLK11 FERMT1 IL1RAP COL7A1 CTSB SNCA DCUN1D4 INAVA AGR2 MMP7 YLPM1 RAMP1 RAI14 ACTA2 ANXA6 GPM6A SPON1 OXTR PLIN3 SRP72 EPAS1 CYB561 CXCL5 ATXN1 AQP4
DUSP2 S100A9 ALDH7A1 SCRG1 PITX1 NCOR2 CYP24A1 F2R ELP1 EMX2 COPS7A SERTAD2 S100A2 ATP6V0E2 HAS2 MED22 F12 SLC4A4 RHOA SERPINB3 ACP6 CYP7A1 ADCY7 SOX11 TNFAIP3
NDRG4 TNNC1 PLCE1 RHBG COL5A2 SIK1 PRMT1 DLG5 LY6D TM4SF1 STUB1 CETN2 DCHS1 PFN2 SEC13 CSRP1 IKBKE TUBB2A TRIM16 GABRP SELL TNFRSF12A ARPC1A PRR16 SERPINB1
BIN1 ABHD2 KRT18 RHCG RHOC ADORA2B IMPA2 MSLN HLTF RNF130 LGSN GFAP SLC5A6 PRPF31 BCR GALNT11 LAD1 RAB25 STK38L SKAP1 RRAS SPR BICD1 IL18 GYPC
DRC9 RIPK4 PAPSS1 TMEM255A EHBP1 FGFBP1 NPR3 LRBA ITGB2 LGR5 ACTN1 ZW10 DPYD PNMA1 PPP2R5E ID3 PDGFRA ABCC3 MIA RGS4 PNMA2 MEG3 ODC1 PFKL TAGLN2
SCEL SGPL1 RAP2C TARBP1 BCHE KCNMB1 APOA2 COMMD3 JUNB PAEP KYNU BCL3 CD99 ALDH3B1 PDE4DIP FJX1 SNX17 FOSL1 LIPG CD59 GRB10 GRB14 GPATCH8 MTMR11 SLPI
APLP2 PFKP FAM3C POP5 ALDH1A3 TGFBI NAALAD2 C1RL CXCL8 ENO1 ALCAM MYRF FGB USP32P2 ERAP2 TTR H1-10 SATB2 MAGEA3 PHKB SNHG14 RHOBTB3 IER2 NUDT11 RGS2

Decreased expression (250):
CXCL14, DNAJA3, ADIRF, LUM, TXNDC9, CXCL12, FABP4, CPE, RGS5, GNG11, CA2, PLIN2, CPB1, CLU, FGFR2, PRKAR2B, SLCO3A1, SCUBE2, CLC, TMT1A, HACD3, RTN2, CD40, LSM5, ARNT2,
CFD, PDGFRL, DCLK1, NPY1R, PRKACB, PCNA, NTRK2, FKBP4, CCL19, ITIH5, IGFBP5, ARHGAP29, MT1M, PIP, SOCS1, WSB1, SGK1, AZGP1, HSPA1A, TBC1D9, FRZB, AQP1, RAPGEF5, LRP2, SLC43A3,
TMEM176B, SPARCL1, MBNL1, SYBU, DCPH1, NIBAN1, CLEC3B, EIF5A, GOLM1, HSPH1, CFB, CD36, MMD, FGFR1, XPNPEP1, CKS2, VCAM1, IFITM1, ACKR3, MMP2, IFI6, PLAAT3, LYZ, RETREG1, SWAP70,
LTB, NIT1, ADRA2A, IFI27, KRT23, HYOU1, GREM1, CDKN1C, PDE2A, ZNF423, FZD10, EEF1E1, EGFL6, ISG15, STK39, PLIN1, CCP110, ASS1, NAV2, OLFM1, ADIPOQ, ORC1, SEMA6A, TMEM176A, MAFB,
ZHX2, ZBTB16, ADD3, GPNMB, WIPF1, ACKR1, ACD, OSBPL10, DOCK9, SLC25A46, MARCKS, GRK5, ARMCX1, TNFAIP6, PAX5, MSH2, PFKFB3, DHCR24, UCP2, SLC7A8, DEFA4, STK10, CACNA2D2, MINK1, VTCN1,
P2RX5, MS4A1, NAT1, ASPN, FBLN2, RAMP3, PSMD2, PDCD4, MTUS1, PTK2, MT1F, VWF, TAP1, COX7B, CAB39, COL3A1, ETS1, XIC, CR2, AOC3, PPP1R16B, SELENOP, DPT, RARRES2, TPD52,
MAF, NANS, CES1, COL1A2, RAB8A, NPL, TRIM22, SLC16A6, ECHDC3, C21orf91, G3BP1, PDE8A, PHACTR2, PPBP, EVI2A, PLA2G4A, AKAP12, CTSA, LHFPL6, ANK2, RNASE1, NEFH, ZBTB18, PCLO, TEX10,
RPS27L, CFH, PF4, HOXD1, TERF1, SDCBP, RFX5, MTFR1, UNC50, LRRC17, AGTR1, LGALS3BP, PMP22, MGLL, IPO13, SLC31A2, SLC38A1, ENPP1, CADM1, RAB29, DAXX, CHN1, ST6GALNAC5, SAP30, ISYNA1,
ZCCHC24, PRDX2, TESK1, CAV1, CYBRD1, PEX11A, CRABP1, ARMCX2, ATP2A3, DCN, FZD1, FBXW12, LY96, ATP6V0B, USP22, LSM8, TWIST1, MRPL13, MGRN1, SARAF, SEMA3G, CCN5, NBL1, MFAP4, CTBP2,
PFDN4, SLC29A1, ENY2, PTGER4, PDE10A, NDE1, HERC5, RAD23B, SLC38A2, FGF13, PPP1R1A, RGL1, MCAM, SAT1, KCNAB1, MRPS30, HECA, TOPBP1, PCK1, NFATC2IP, TEX30, DACH1, ASAH1, PANK2, NFU1

Gene set: PTK7
protein tyrosine kinase 7 (inactive). This gene encodes a member of the receptor protein tyrosine kinase family of proteins that transduce extracellular signals across the cell membrane. The encoded protein lacks detectable catalytic tyrosine kinase activity, is involved in the Wnt signaling pathway and plays a role in multiple cellular processes including polarity and adhesion. Alternatively spliced transcript variants encoding multiple isoforms have been observed for this gene. [provided by RefSeq, Jul 2012] (NCBI Entrez Gene Database, 5754)
Link: https://ncbi.nlm.nih.gov/gene/5754
